Organism: Homo sapiens
Source: Enrichr library LINCS L1000 Chem Pert Consensus Sigs
Set type: genes differentially expressed after treatment with a drug or compound
Resource: https://maayanlab.cloud/sigcom-lincs/#/Download

Up-regulated or higher (243):
LRRC17, CCT6A, COL5A2, LANCL2, ADGRE5, KDM5A, NRIP3, CHI3L2, MARCKS, ADA, VAMP5, DMAC2L, F2R, CLIC3, CALML5, DMD, LAX1, GZMA, SH3BGRL, SUV39H1, AIM2, ZNF512B, SPINK2, EGR3, C4BPA,
RNF125, COL2A1, RRP12, TLE4, DIP2A, RAN, HEY1, SLC5A6, KRT23, TOX, FRZB, VTCN1, SIRT3, SLC24A3, SCGB2A2, PMEPA1, RCN2, SCD5, SNRPG, HOXB7, SMAGP, IDO1, POSTN, KRT1, SSPN,
ZBED2, RAD54B, MT1X, SPRR1B, SLC38A1, IVL, CXCL10, SLC16A1, TNNC1, ARID5B, SCYL3, AKR1B10, AHR, PTCH1, DDX21, SPON2, ALDH3B2, TPI1, SFTPB, ANKRD46, MMP7, MSANTD2, ZNF160, SFTPD, TUBB2A,
TACC1, GFOD1, CYP1A1, CXCL14, LSM5, VAMP1, RASGRP3, JCHAIN, GTF2H3, TNIK, GNG11, EGR1, ZIC1, S100B, SPINK5, HOMER1, CDH19, SNX10, CCNB1, SPRR2B, PRR11, COPS7A, CCL4, DERA, PRKCQ,
IL36G, CEP170, KRT17, CD96, MPZL2, FZD6, IGSF3, RGS1, RAB38, ATP1B3, COL4A5, RNF167, TFPI, CADM1, FABP7, KRT6A, GZMB, REEP5, YWHAZ, DSC3, NPIPB3, GBP1, S100A7, CLEC2B, TXNDC9,
GZMH, ATP11B, ASF1A, TSPAN7, KCTD12, RUFY2, MRPL28, ZNF721, POLR1B, CST7, JMJD6, TAOK3, LPAR6, TACSTD2, CA2, DEFB4A, KRT14, CEMIP2, COL3A1, CCL5, EGR2, WIF1, TTN, TSPYL4, HOPX,
TMX4, MELK, ANP32E, FADD, PPBP, NEDD9, HINT1, TERT, JAG1, BMP6, ALDH5A1, ZNF611, CLCA2, AMIGO2, LAMA3, ZEB1, EDN1, ELOC, KAT2B, DCTN3, CLIP3, CDC50A, SERPINA1, IKBKE, STK17A,
LY6D, CXCL9, KRT16, ATF3, HAPLN1, MXRA7, COL4A6, CXCL11, ANO1, NKG7, RUFY3, TAC1, ZNF573, PLK1, PF4, PCNA, PGAM1, EDIL3, RBM26, NRN1, SOX10, MAP3K7CL, PI3, CLNS1A, EIF1AY,
CSE1L, IL32, EED, GBP2, STUB1, AREG, TOMM34, DSG1, TRIM22, TCFL5, RPS4Y1, RPS6KA5, LMO3, FBXW12, MTERF3, WSB1, TP63, LAMP3, IL2RB, ARHGDIB, OPHN1, SRGN, ATP8B1, ALX1, EGLN3,
NPTX1, PLCB1, ATP9A, ERAP2, MYBL1, RRS1, TAF7, TLR4, NETO2, CBR3, HAUS2, VAV3, GNLY, PLK2, CRYBG1, SV2A, KDM5D, SFTPA2

Down-regulated or lower (247):
TIMM22, PTPRC, SLC6A8, DPYSL2, CLGN, DUSP1, GLB1L2, CCR2, GHR, IQCE, ARHGAP26, F3, NPL, PPP1R15A, PDLIM1, DACT1, S100A14, MS4A4A, MLF1, PTP4A1, WWC1, STIMATE, TCN1, MORC4, RAB8A,
OLFM4, MAMLD1, FCGBP, NSDHL, METRN, AGT, CDCP1, CTBP2, RAB11FIP2, CXCL6, PEPD, CYBRD1, ENPP2, CHAC1, KRT7, OARD1, SPRY4, EPHX2, SLC2A10, DHCR7, PLXNB2, KAZN, MYC, ALDH1A3, SORD,
MAN1C1, FRAT2, CRISPLD2, CREB1, VWA5A, NKX3-1, COBL, ABL1, FLNB, ADAP1, SPRED2, NUAK1, MAD1L1, KIF1B, LGALS4, PAWR, TAX1BP3, PTGIS, BEX3, PRRC1, USP3, RARRES1, F13A1, CLEC3B, AKR1C2,
S100P, UBE3C, AUTS2, GCH1, TMSB15A, FADS2, EPCAM, CAPN1, TFF1, CXCL12, CREB3L1, SHTN1, CFD, CLDN1, GPRC5B, ADCY1, AOX1, AK4, CD34, WFS1, DACH1, SLIT3, AOC1, ASS1, ZDHHC6,
FOS, TOM1L1, CXCL8, IFITM3, CXCL5, VNN1, SLC39A14, CRK, UGDH, XYLT1, KLF9, LTF, LAMC1, NAV3, S100A4, PTX3, MGAT4A, ANO10, HPCAL1, ASAP2, CDKN2A, MRPS30, IDH1, ALDOB, ZNF423,
MUC4, SERPINE1, CXCL1, MYCL, ADIRF, GABRE, IGFBP2, NXN, RBP1, P4HTM, MSMB, POR, NPDC1, CITED2, MECOM, MMP10, IGFBP4, MAPKAPK5, GAS6, KRT19, MYRF, ASRGL1, PLPP3, SERPINF1, KRT8,
TUFT1, GADD45A, SPINT2, MAGI2, MSLN, ACKR3, BACE2, SOX9, COTL1, IL6, E2F2, TRIB2, SNX7, TBC1D9B, RBP4, TNNT1, PEG3, MAP7, RET, SERPINE2, QDPR, CYB561, SMARCA1, IKZF1, CREG1,
STEAP1, SULT1A1, ATF4, IFITM2, TCEAL9, CEMIP, IL17RB, CD44, DDAH1, PPM1A, PYCR1, NBL1, ODC1, DKK1, SAMM50, ABHD5, MYO5C, STC1, CPS1, DIO1, ANG, HSD11B1, TST, KLF11, MS4A6A,
SLC44A4, CLDN7, TSPAN8, EMX2, CD163, TXNIP, ICA1, GOLGA7, SHC1, PEG10, CYBA, ARHGEF10, ALDH3A2, STXBP2, G0S2, RBPMS, SLC7A8, IRS2, SPEN, CFB, PROM1, ZCCHC14, CCDC85B, SLC27A2, PLAU,
IFRD2, RAB4A, IFI27, PODXL, KDELR3, SH3YL1, UFM1, TARBP1, CLDN4, GNA11, HMGCS1, SEMA3B, NUPR1, SPON1, ADD3, TNFAIP2, CEBPG, POLR1D, ABAT, PTGES, MMP1, NCF2

Set: Captopril
